# Cystic Fibrosis C0010674 mouse GSE3100 sample 138

Organism: Mus musculus
Source: Enrichr library Disease Perturbations from GEO
Set type: genes differentially expressed in disease samples or models against controls
Resource: http://www.ncbi.nlm.nih.gov/geo/

Up-regulated or higher (409):
2010109K09Rik, 2310035P21Rik, 5330403D14Rik, 9930017N22Rik, A230058F20Rik, A430081F14RIK, AA617406, AB124611, Acod1, Adam8, Adgre4, Adgrg5, Adm, AI790276, Aif1, AIM1, Alox15, Apobec1, Apobr, Apol11b, Arg2, Arhgdib, Arhgef37, Aspn, Asprv1,
Atp10d, AU014973, AU040972, Bank1, Batf2, BC028789, BC048546, BC100530, Bcl3, Birc5, Blk, Blnk, Btg1, Btla, C030026M15Rik, C1qa, C1qc, C2, C3ar1, C4b, Calhm6, Camp, Casp4, Ccl12, Ccl20,
Ccl5, Ccl8, Ccl9, Ccn1, Ccna2, Ccnb2, Ccr1, Ccr2, Ccr6, Cd163, Cd177, Cd19, Cd2, Cd22, Cd274, Cd300lb, Cd300lf, Cd33, Cd37, Cd3d, Cd3e, Cd3g, Cd48, Cd5, Cd52,
Cd6, Cd69, Cd72, Cd79a, Cd79b, Cd8b1, Cd96, Cdca5, Cdk1, Ces1g, Chia1, Chil4, Ciita, Cirbp, Clca1, Cldn4, Clec2d, Clec4a3, Clec4d, Clec4e, Clec4n, Cmpk2, Coro1a, Cry1, Csf3r,
Csprs, Cst7, Ctse, Ctsw, Cx3cr1, Cxcl10, Cxcl13, Cxcl2, Cxcl9, Cxcr2, Cxcr6, Cybb, Cyth4, Cytl1, D19Ertd409e, D1Ertd564e, D830026I12Rik, D8Ertd503e, Ddx3y, Dennd4a, Depp1, Dtx3l, Dusp2, E030016H06Rik, E330020D12Rik,
Ear1, Ect2, Eif2s3y, Emilin2, Evi2a, Evi2b, F13a1, Fasl, Fcer1g, Fcgr1, Fcgr3, Fcgr4, Fcmr, Fgl2, Fgr, Fkbp5, Fmo2, Fos, Fpr2, Fst, Fyb1, Gbp10, Gbp2, Gbp2b, Gbp3,
Gbp6, Gbp7, Gbp8, Gimap3, Gimap6, Gimap7, Gm11772, Gm12185, Gna15, Gp2, Gpr18, Gpr65, Gria3, Gsta1, Gsta2, Gvin1, Gzma, Gzmb, Gzmk, H2-Ab1, H2-DMa, H2-DMb1, H2-DMb2, H2-Ea, H2-Eb1,
H2-M3, H2-Ob, H2-Q7, H2-Q8, H2-T22, H2-T23, H2-T24, H2ac23, H3f3b, Hamp, Hcar2, Hcls1, Hcst, Herc6, Hsh2d, Ido1, Ifi202b, Ifi44, Ifi47, Ifit3, Ifitm6, Igh-VJ558, Ighg, Ighg1, Ighg2b,
Ighm, Igk-V1, Igk-V21, Igkc, Igkv12-46, Igkv15-103, Igkv6-15, Igkv6-20, Igkv6-23, Igkv6-25, Igkv8-30, Iglc2, Iglc3, Iglv1, Igsf6, Igtp, Iigp1, Il17ra, Il18bp, Il18rap, Il1b, IL1F9, Il7r, Irag2, Irf1,
Irf7, Irf8, Irf9, Irgm1, Irgm2, Isg15, Itga4, Itgal, Itgam, Itgb2, Itgb7, Itgbl1, Itprip, Jchain, Junb, Kdm5d, Klrd1, Klrg1, Klrk1, Lair1, Lamc3, Lap3, Lat, Lax1, Lgals3bp,
Lilrb4a, LOC100038947, LOC381765, LOC433053, LOC665506, LOC75771, Lpxn, Lsp1, Lst1, Ltb, Ly6c1, Ly6i, Ly86, Mad2l1, Mettl24, Mfap4, Mir142, Mki67, Mmp9, Mrgpra2a, Ms4a1, Ms4a4b, Ms4a4c, Ms4a6b, Ms4a6c,
Ms4a6d, Msln, Muc16, Myo1f, Myo1g, Myoz2, Mzb1, Ncf1, Ncf2, Ncf4, Nfam1, Nfkbiz, Ngp, Nkg7, Nlrc5, Oas1a, Oas2, Oas3, Oasl2, Parp10, Parp11, Parp14, Parp9, Pdcd5-ps, Pglyrp1,
Pik3cg, Pik3r5, Pilrb1, Pim1, Pira1, Pira2, Pirb, Pknox2, Pla1a, Pla2g7, Plac8, Plcl2, Pole, Pou2af1, Prg4, Cap1, Psmb10, Psmb8, Psmb9, Pstpip1, Ptpn22, Ptprc, Ptpro, Rac2, Ramp3,
Rap1gap2, Rasal3, Rasl11a, Rgs1, Ripor2, Rnase6, Zfp36, Rorc, Rrm2, Rtp4, S100a4, S100a8, S100a9, S1pr5, Saa3, Samhd1, Sash3, Sell, Selplg, Serpina1a, Serpina3g, Serpina3n, Slamf8, Slc11a1, Slc15a3,
Slc28a2, Slfn1, Slfn2, Slfn3, Slfn4, Slfn8, Smpdl3b, Snhg3, Xdh, Spi1, Spib, Spn, Stap1, Stat1, Stat2, Stat4, Steap4, Stfa2l1, Tap1, Tap2, Tasl, Tbc1d10c, Tbx21, Tcra, Tecrl,
Tff2, Tgtp1, Themis2, Tifab, Tk1, Tlr1, Tlr13, Tlr2, Tmem37, Tnfaip2, Tnfrsf13b, Tnfrsf17, Tnfsf10, Trav9d-3, Trem3, Treml4, Treml6, Trgv3, Trim21, Trim30d, Tyrobp, Ubd, Ube2t, Usp18, Uty,
Vegfd, Wars1, Wfdc17, Wfdc21, Xaf1, Xlr3b, Xlr4c, Zbp1, Zbtb16

Down-regulated or lower (191):
1500032P08Rik, 2610027H17Rik, 2900001G08Rik, Grp, 5730409L17Rik, 5830408B19Rik, 8430426J06Rik, 9330161A08RIK, A130012E19Rik, Aard, Abcb1a, Ackr5, Acot7, Acoxl, Acta1, Adamtsl4, Adipoq, Ahsa2, AI747448, Alb, Aldob, Ang, Ang4, Ankrd63, Anpep,
Aoc1, Aoc3, Aplnr, Apoa1, Ar, Arl2bp, Arrdc3, Asgr1, Atp8b1, AY761184, Bag3, BB144871, Bpifa1, C79601, Cacybp, Ccdc117, Ccdc25, Cd200, Cd209a, Cdh17, Cdhr2, Ces2b, Ces2e, Ces2g, Cfd,
Cftr, Cidec, Cited2, Clca4a, Clec2h, Crispld2, Cxcl14, Cyp1a1, D130051D11Rik, D9Wsu90e, Dbp, Ddit4, Defa-rs2, Defa22, Defa24, Defa29, Defa31, Defa4, Defa5, Dgat2, Dleu2, Dmbt1, Dnaja1, Dnajb1, Eif2s3x,
Entrep1, Erln, Esm1, Esr2, Fabp2, Fabp6, Fasn, Gjb6, Glb1l3, Glp1r, Glycam1, Gm13648, Gm2223, GM3601, Gsdmc2, Gsdmc4, Guca2a, H2bc4, H3c15, Hc, Hey1, Hpcal4, Hspa1a, Hspa1b, Hspa8,
Hspb1, Hsph1, Idi1, Igfbp3, Il33, Itga6, Itln1, Klf2, Krt20, Krt4, Krtdap, Lgals2, Lgals4, LOC100048743, LOC100503146, Lrat, Lsm8, Lypd8, Lyve1, Mep1a, Mep1b, Met, Mfap1a, Mir17hg, Mir1931,
Mptx1, Muc17, Muc2, Mup7, Naaladl1, Negr1, Nnmt, Nppa, Nppb, Npr3, Nptx1, Nr1d1, Nxpe4, Olfm2, Orm1, Oxct1, P4ha1, Per1, Phactr1, Phgr1, Pla2g2a, Pla2g4c, Plvap, Pnliprp2, Rbp7,
Ppbp, Ppid, Rag1, Rasgef1b, Rasgrp3, Reg3b, Reg4, Retn, Rgs5, Rida, Rnd2, Scarb1, Scn3a, Scn3b, Slc51a, Slc5a3, Slc7a9, Sox11, Spink1, Spink4, Sprr2a1, Sprr2a2, Me1, Tex11, Tff3,
Thrsp, Tinag, Tmem163, Tmem252, Tmem267, Tmem45b, Tmigd1, Tnnc2, Ucp1, Vamp7, Vegfc, Vil1, Wnt2, Xist, Zfp874a, Zg16

Study: GSE3100
